Organism: Homo sapiens
Source: Harmonizome dataset CMAP Signatures of Differentially Expressed Genes for Small Molecules
Set type: small molecule perturbation
Association: gene-small molecule associations by differential expression of gene following small molecule perturbation
Measurement: gene expression by microarray

Increased expression (98):
- KIF2A (kinesin family member 2A)
- TXNL4A (thioredoxin like 4A)
- PRRC2C (proline rich coiled-coil 2C)
- PILRB (paired immunoglobin like type 2 receptor beta)
- SND1-IT1 (SND1 intronic transcript 1)
- PARP16 (poly(ADP-ribose) polymerase family member 16)
- KCNN1 (potassium calcium-activated channel subfamily N member 1)
- RUSF1 (RUS family member 1)
- SLC4A7 (solute carrier family 4 member 7)
- H1-4 (H1.4 linker histone, cluster member)
- DDX31 (DEAD-box helicase 31)
- CBX6 (chromobox 6)
- IFT122 (intraflagellar transport 122)
- DYRK2 (dual specificity tyrosine phosphorylation regulated kinase 2)
- FPR2 (formyl peptide receptor 2)
- AKAP13 (A-kinase anchoring protein 13)
- KIFC1 (kinesin family member C1)
- ZHX2 (zinc fingers and homeoboxes 2)
- TRD (T cell receptor delta locus)
- ZNF783 (zinc finger protein 783)
- IFI16 (interferon gamma inducible protein 16)
- U2AF2 (U2 small nuclear RNA auxiliary factor 2)
- IL13RA1 (interleukin 13 receptor subunit alpha 1)
- EHD1 (EH domain containing 1)
- LRRC42 (leucine rich repeat containing 42)
- MVK (mevalonate kinase)
- BCOR (BCL6 corepressor)
- FYB1 (FYN binding protein 1)
- CYLD (CYLD lysine 63 deubiquitinase)
- BMAL1 (basic helix-loop-helix ARNT like 1)
- KLK1 (kallikrein 1)
- RGS1 (regulator of G protein signaling 1)
- CEL (carboxyl ester lipase)
- SMAD6 (SMAD family member 6)
- PEX13 (peroxisomal biogenesis factor 13)
- TRMT61A (tRNA methyltransferase 61A)
- SYDE1 (synapse defective Rho GTPase activating protein 1)
- RHOH (ras homolog family member H)
- GSDMD (gasdermin D)
- AVL9 (AVL9 cell migration associated)
- GTF3C1 (general transcription factor IIIC subunit 1)
- HDAC5 (histone deacetylase 5)
- CPTP (ceramide-1-phosphate transfer protein)
- ALDOB (aldolase, fructose-bisphosphate B)
- BMP2K (BMP2 inducible kinase)
- POLD4 (DNA polymerase delta 4, accessory subunit)
- INPP5D (inositol polyphosphate-5-phosphatase D)
- KLF6 (KLF transcription factor 6)
- DTNA (dystrobrevin alpha)
- HIGD2A (HIG1 hypoxia inducible domain family member 2A)
- ZNF451 (zinc finger protein 451)
- MTMR2 (myotubularin related protein 2)
- POR (cytochrome p450 oxidoreductase)
- LILRB1 (leukocyte immunoglobulin like receptor B1)
- ARHGAP32 (Rho GTPase activating protein 32)
- MPDU1 (mannose-P-dolichol utilization defect 1)
- BSDC1 (BSD domain containing 1)
- SUGP1 (SURP and G-patch domain containing 1)
- TNFRSF21 (TNF receptor superfamily member 21)
- TDRD3 (tudor domain containing 3)
- RETREG1 (reticulophagy regulator 1)
- HNRNPUL2 (heterogeneous nuclear ribonucleoprotein U like 2)
- WDR13 (WD repeat domain 13)
- CHAC1 (ChaC glutathione specific gamma-glutamylcyclotransferase 1)
- ARL1 (ARF like GTPase 1)
- PTPRA (protein tyrosine phosphatase receptor type A)
- NUDT2 (nudix hydrolase 2)
- ACTC1 (actin alpha cardiac muscle 1)
- BCL6 (BCL6 transcription repressor)
- IL1R2 (interleukin 1 receptor type 2)
- KLHL18 (kelch like family member 18)
- IGKV1D-13 (immunoglobulin kappa variable 1D-13)
- LPCAT1 (lysophosphatidylcholine acyltransferase 1)
- PIAS4 (protein inhibitor of activated STAT 4)
- CSF1R (colony stimulating factor 1 receptor)
- ZFYVE9 (zinc finger FYVE-type containing 9)
- LMNA (lamin A/C)
- GALR3 (galanin receptor 3)
- CALHM2 (calcium homeostasis modulator family member 2)
- SH2D3A (SH2 domain containing 3A)
- APAF1 (apoptotic peptidase activating factor 1)
- NRIP3 (nuclear receptor interacting protein 3)
- SYMPK (symplekin scaffold protein)
- TINF2 (TERF1 interacting nuclear factor 2)
- RAD54L2 (RAD54 like 2)
- ACAA2 (acetyl-CoA acyltransferase 2)
- ENPP2 (ectonucleotide pyrophosphatase/phosphodiesterase 2)
- ZKSCAN5 (zinc finger with KRAB and SCAN domains 5)
- WDR44 (WD repeat domain 44)
- PKNOX1 (PBX/knotted 1 homeobox 1)
- LOC399491
- STN1 (STN1 subunit of CST complex)
- CHD9 (chromodomain helicase DNA binding protein 9)
- ADM2 (adrenomedullin 2)
- FURIN (furin, paired basic amino acid cleaving enzyme)
- ABCG4 (ATP binding cassette subfamily G member 4)
- CDK17 (cyclin dependent kinase 17)
- PAM (peptidylglycine alpha-amidating monooxygenase)

Decreased expression (99):
ABHD11, ABITRAM, ACYP2, ALPK1, AP1AR, ARMCX5, ARPC1A, BCORL1, BTNL3, C1orf35, C9orf40, CD38, CEND1, CEP72, CFL1, CHMP1A, CHST5, CINP, CISH, CNP, COQ4, CRIPT, CRY1, CTSH, DCTN4,
DGCR11, DIP2A, DPH2, EGLN2, ELP5, FAM193B, FAM53C, FBXO46, GIT1, GMEB1, GNG10, GPR27, GSR, H1-2, INTS9, ITGA10, KCTD20, LIMA1, LIMD2, LMNB2, LSP1, MFSD12, MINDY1, MLPH, MOCS2,
MPP3, MYL12B, MYO1C, NINJ1, OR7E156P, P2RX1, PADI1, PAQR3, PIM2, PNRC1, PSKH1, PWP2, RAB4B, RAD9A, RIC8A, RIN1, RNF122, RPS6KA4, SDHAF3, SECISBP2, SELP, SETD1B, SLC25A13, SMARCAL1, SPRY1,
STAU2, STYXL1, TAC3, TCTN2, TERT, TMEM158, TMEM38B, TOGARAM1, TPX2, TRMT61B, TWIST1, UGGT2, UNC93B1, UQCC1, USB1, VPS35L, VPS8, ZDHHC13, ZKSCAN3, ZNF16, ZNF669, ZNF671, ZNF85, ZXDC

Set: cinchocaine-1969
